Set: Eserine
Species: Homo sapiens
Database: Enrichr library LINCS L1000 Chem Pert Consensus Sigs
Set type: genes differentially expressed after treatment with a drug or compound
Resource: https://maayanlab.cloud/sigcom-lincs/#/Download

Up-regulated or higher (248):
UBE2G2, SFTPA2, TFRC, PAGE4, IKZF1, SORBS3, TNFRSF21, GPC3, PRKCB, PPBP, FAH, RUNX3, TAF15, IVNS1ABP, FAM174B, SYNGR3, SPARCL1, FXYD3, CX3CR1, PF4, CAMK2N1, LIMA1, ITGB7, F13A1, CCNB1IP1,
TIMP3, THBS1, RRP7A, ARPP19, ANXA6, SDC2, ETFB, IL2RA, LCP1, LEFTY1, MX1, GAA, MRPL34, PARP2, DHRS3, PLBD1, SIDT1, PAXIP1, PLEK, COLEC12, USP9Y, PSMB5, F3, UGT2B17, FOXA1,
PTGS2, TGFB2, DPP4, IFI44, CYP1B1, AFP, TPD52, ISOC1, SLC43A3, GASK1B, ARMCX2, SCG2, GNAQ, PIP4K2B, PCGF3, CTSG, CLIC5, COL6A3, RARRES2, NEDD4L, PRR7, KRT19, ANKRD10, ITGA2B, NFATC3,
SLC7A11, CASD1, FAM3C, NVL, PAK1, CNN2, PRG2, SCNN1A, CEMIP2, CORO1A, TMED9, MS4A12, SCGB1D2, ALCAM, ALOX5AP, RGS10, JCHAIN, FCER2, COL5A2, STAB1, A2M, PAK1IP1, EGFL6, SERPINA3, TRIM5,
UBE2E3, ISG15, MTR, ELL2, SCGB2A2, LAMA4, COMP, NOP16, EIF1AY, PDIA3, DFFA, HEATR1, SLC16A1, EI24, ENTPD1, CDK2AP1, TMEM100, MLPH, CTNND1, MX2, SERPINF1, NCKAP1L, PCK2, MMP2, FMOD,
FKBP11, RNF167, RAB27A, IFI16, BATF, LPXN, ESF1, BAZ1A, SELENOP, NID1, PBK, KLK2, IGF1, GAS2, AIF1, KDM5D, SLC23A2, ACAT2, LGALS1, IFI44L, MRPS16, SLC2A10, HSPE1, EHF, RAD23B,
ITGB2, C3, NFKBIB, GBP1, ARHGDIB, NSF, DAD1, FNBP1, TAL1, PACSIN2, STAT5B, MARCKS, KCTD12, ZNF91, PDGFD, DNAJC9, CDK14, KLF4, PEG3, OLFM1, TFR2, NKX3-1, ZW10, PYCARD, SPTSSA,
RGCC, GHR, CXCL13, IGFBP2, GSTT1, EMP1, SLC39A6, MUC1, HDGFL3, TF, ZBTB32, LMNB1, LTB, COPS7A, BID, MT1E, MUC5B, CYP4B1, SNAI2, CD177, ETHE1, EXOSC4, THBS2, CST5, SCUBE2,
CXCL14, HIGD1A, U2AF1, ADCY7, CILP, ALDH1A3, CLDN8, FCER1A, ERH, PPIF, G3BP1, GJA1, PEG10, FBN1, IL1R1, BMP2, QDPR, SOBP, APEX1, IGF2BP3, FKBP5, NEFH, ENOPH1, PLA2G2A, NCF2,
RAB11FIP1, TACSTD2, TTF2, MXRA5, HCLS1, APOD, PCNA, S100A2, AKR1B10, CHORDC1, AHNAK, FGR, AQP8, CTSH, AEBP1, HSPA8, CRYBG1, ABCA6, RNASET2, RAB38, IGFBP4, ATP1A1, TNC

Down-regulated or lower (247):
ABCB1 ABCG2 ACE2 ADAMTS1 ADCY9 ADD3 ADGRG6 ADIRF AGT AHNAK2 AK1 AKR1C3 ALDH1A1 ALDH2 ALDOB AMIGO2 AMOTL2 ANKRD6 AQP3 AREG ARHGAP29 ATG3 ATP6V1D ATP9A BAZ2B
BBOX1 BCAP31 C5 CALR CARD10 CCDC85B CCNG2 CD200 CD81 CDH2 CDKN1A CDKN1C CEMIP CETN2 CLDN10 CLIC3 COL1A1 COL9A3 CRLF1 CSGALNACT1 CSRP1 CSRP2 CTBP2 CXADR CXCL11
CYFIP2 CYP2J2 DDAH1 DDIT4 DEFA6 DEPTOR DHX40 DNAJB1 DSP DYNLT1 ECHDC3 EFHC1 EFNA1 EGR1 EML3 ENPEP EPCAM ERGIC3 EXOC1 F2RL1 FADS3 FBXO21 FXYD5 GALC GAS6
GATM GCC2 GDI1 GNG11 GNG12 GRB14 GREM1 GTPBP8 HBP1 HEBP1 HGF HMGB3 HMGN3 HOPX HOXC6 HPCAL1 HS2ST1 HSPA12A HSPA1A HSPB8 ICAM1 ID1 ID4 IMPA2 INHBA
IRF1 ITPR3 KCNJ15 KCNJ16 KLF2 KLHDC2 KRAS LACTB2 LAMA5 LDHB LGR5 LMBRD1 LRP2 LSR LTA4H LZTFL1 MAF MAGEA3 MAP7 MATN2 MCUB ME1 MECOM MET MFAP3L
MGLL MICAL2 MLF1 MMP12 MMUT MNAT1 MOSPD1 MRPS2 MSLN MSRB2 MXI1 MXRA7 NBEA NCAM1 NDRG1 NME5 NME7 NMU NNMT NPTX1 NPTX2 NR3C1 NSDHL OLFM4 PAK6
PAM PBXIP1 PDZK1 PDZK1IP1 PFKFB3 PFKP PHACTR2 PHYH PIGT PITPNC1 PLAAT1 PLAAT3 PLPP3 PLS3 PNRC1 POLG2 POLR2I PRKCZ PROCR PROM1 PRSS3 PSMD4 PUF60 QPCT QSOX1
RBKS RBPMS REEP1 REG1A RGS5 RHOBTB1 RIMS3 RNF128 RNF19B RUVBL1 S100A7 S100A8 S100P SCG5 SEL1L3 SERPINB1 SERPINB6 SERPINE2 SGCB SH3BP4 SHOC2 SKP1 SLC16A4 SLC17A3 SLC19A2
SLC22A4 SLC30A1 SLC35A5 SLC3A1 SLC46A3 SLC47A1 SLCO4A1 SMAD7 SMC1A SMPDL3A SPATA7 SPINT2 ST18 STXBP1 SULT1C2 SVIL SYNE1 TAP1 TATDN2 TENT5C TFEC TFPI TGFA TGIF1 THAP11
TIMP2 TJP1 TMEM231 TMEM41B TNIP1 TOPBP1 TPD52L1 TPPP3 TSPAN5 TSPYL5 UBE2C UCHL1 VEGFC VIM VLDLR VNN1 VPS35 WASHC4 YPEL5 ZBTB18 ZDHHC6 ZNF423
